Organism: Homo sapiens
Source: Enrichr library LINCS L1000 Chem Pert Consensus Sigs
Set type: genes differentially expressed after treatment with a drug or compound
Resource: https://maayanlab.cloud/sigcom-lincs/#/Download

Up-regulated or higher (244):
COMP IRS2 SUV39H1 MYL6 SLC38A1 JMJD6 DDIT3 PGF CXCL2 ACLY ODC1 ID3 SQSTM1 ZNF44 STC2 TCEAL9 GPNMB RAP2A CD52 ANKRD10 GHITM ECHDC2 DNAJB1 ID1 TAGLN2
DNAJA1 MPHOSPH8 SLC7A11 G6PD PPP1R15A CADM1 PSAP KRCC1 ZNF160 OAZ1 NBPF10 GABRE ANXA5 SPRR3 CSRP1 SFRP4 DYNLL1 AKR1B1 CSTB CD99 CLU HSPA5 RIT1 HSPA1A RAB29
HSPD1 RALGDS BCAP31 NAP1L2 NXF1 EMC3 ANXA3 ABHD3 PCDH9 HSP90B1 MAFB GNAS NRCAM MAP1LC3B LOX RSRP1 PSMC2 CHI3L1 NEU1 HSPE1 RSRC2 HSD17B7 ZNF611 ZNF394 PDIA3
SHC1 BAG3 RBM39 GABPB1 ATP6V1G1 JUNB ALOX15B UCHL1 PRR11 FN1 NPIPB3 HSPA8 NR0B1 GATC CXCL3 LOXL2 SERPINH1 HSPH1 S100A10 PIR FBXW12 GPI TFPI2 UBB PNP
IFI30 DCLRE1C ZNF721 AKR1C2 HSP90AB1 MCL1 TBX3 RAB32 AKR1C1 PPIB MXRA7 SCD DDX27 COL5A2 ANXA2 ME1 CCNG2 AKR1C3 RAP1B SLC35G2 OSER1 ARL4C ARMCX3 ZNF652 HSPA6
AVPI1 CDK2AP2 TCF7 CXCL8 IER3 NEDD4 NOTCH2NLA TGFBI HSPB8 AMACR HERPUD1 MKNK2 CEACAM5 ECM1 GLUL HAUS2 TXNL4B RPN2 SAT1 EIF4A1 HMGN5 RND1 PPIF SDCBP CHAC1
ASS1 COQ8A MRPL18 PGK1 ANXA1 KCNJ16 NSDHL ATF3 CSAD TXNRD1 POPDC3 GULP1 NR4A2 HILPDA SRSF7 MDK BTG1 ECM2 IFRD1 HSPB1 SC5D RPL10 SOD1 ZBTB20 POLR1B
HMOX1 TENT5A EIF5 RPS27L NMB TPO STIP1 PAK1 DMTF1 GEM IFI27 CTBP2 CEBPB IER2 DUSP2 SPP1 CDKN1A GPRC5A FOSL1 SLC75A1 MRPS16 ZBTB38 FABP5 LGALS3 MCOLN1
ISG20 PLOD2 TG SERF2 SNX7 GSTP1 KIAA0753 CA2 CALCA DNAJB4 MAB21L1 TSC22D2 ATP8B1 IRX5 SETD5 PPA1 SRP14 CREB1 NCK1 CKS2 VAMP5 GLA CTSB DDIT4 ARPC1B
RAB5IF IL32 KRT81 CCT2 HSP90AA1 EGR2 CSRNP2 MSX1 PTHLH PEA15 IDI1 CHORDC1 PKIA KMT5B PSMA7 DNAJA3 NT5C2 ABCA5 FDPS

Down-regulated or lower (247):
LAMP5, SPON1, HOXB2, TOP2A, RNF220, CST1, FAM131A, SFRP1, FERMT2, CX3CL1, TIAM1, ITGA6, NAV2, CCL20, RPS6KA2, SEMA4D, HMG20B, TMPRSS3, RCAN2, EMX2, GRIA2, ITM2C, PDGFRA, BTBD3, ABCG1,
PTEN, TGFBR3, DMD, AGT, MGLL, CDC20, IMPA2, PTCH1, DLGAP5, PCK1, CD9, PYCARD, PHC1, MYCL, ABCG2, ITPRID2, APOA2, SDC2, SAMSN1, TSPAN12, NXN, VSNL1, PRKACB, STUB1, RAD23A,
ECT2, NT5E, PKP4, TYR, QPCT, GPRC5B, MAZ, CTSZ, ECI2, FSD1, B4GAT1, TRIM44, TCF21, CNN1, SERPINE2, TMPRSS2, MRTFB, RTN1, CCN2, AMD1, BUB1, PTGER2, CDK18, NPDC1, TMEM158,
LAPTM5, HS2ST1, CTSC, DES, MAGEA6, PLCL1, MCF2L, FLNC, CDC42EP3, MED24, MAGEF1, CYB5A, PDE9A, UBQLN2, SLIRP, PDE4A, ADAMDEC1, RNF167, SRP72, MYRF, STX1A, CALML5, DST, APOD, ZSCAN18,
ADGRE5, BRD7, CDKN2A, PMEL, ALOX5AP, FST, ADGRF5, DPH2, KAZN, ACTN1, KCNH2, CTSH, MTA1, CHMP3, KANK1, CA12, SOSTDC1, DIPK1A, ZNF580, SLC3A1, LRIG1, TMEM131, PKN1, MKNK1, PODXL,
IARS2, SLC1A1, ABCE1, TACSTD2, ARHGDIB, AQP3, ALDOB, RBBP8, CDC42BPB, AHR, DAAM1, CD74, PDZRN3, PPP1R2, PDLIM3, UFSP2, LPAR6, WASF3, FYCO1, MAN1A2, FZD7, PLCB1, HOXB6, MAGEA12, HIP1R,
DHRS11, MAGEA3, SERPINA1, PBX1, ZNF586, SNCA, NDC80, TMEM123, SINHCAF, ETHE1, IGF2BP3, APOC2, TNFSF10, RRS1, CASP10, HMGN4, HERC5, SPINT2, SORL1, MAD2L1, CCP110, CD53, ACTN4, EPCAM, CAMK2N1,
MAN1C1, FBN2, TNC, CTPS1, RNF19B, REV3L, GATM, ICMT, PLLP, PDGFC, KRT23, CXADR, INPP5A, RNASE6, PALMD, GNAQ, DDHD2, LAPTM4B, TGFB1, DCT, SMAD2, MAP4K3, FOXG1, TGFB1I1, AASDHPPT,
FOXF1, HMBS, COPS7A, PCGF2, TBC1D9, FAM107A, FGFR3, MCAM, SLC39A8, PSME3, KDM5D, TMT1A, NR2F1, CASP1, TYRP1, SUB1, AGRN, TIMM9, LMNB1, PPFIBP2, HEY1, CTDSPL, WFDC1, DDX60, TNFRSF21,
GPM6A, NELL2, ASRGL1, RGCC, MYCBP, ACSL1, CKB, IGFBP4, KLHDC2, SEH1L, ARHGEF3, HMGCS2, THAP11, CEACAM1, HSD11B2, F12, AKR7A2, ACTG2, LAMP3, TRIM14, SCNN1A, RRAS2

Gene set: NO-ASA
